# CHDH

Organism: Homo sapiens
Source: CM4AI KOLF21J CRISPRi Gene Perturbation Atlas, Harmonizome

Up-regulated genes (203):
A3GALT2 ACOT12 ACSM5 ACTN1 ACTN2 ACVRL1 ACY3 ADGRF4 ADGRG1 ADH1A ADRA1B ALDH3A1 ALPK2 ANKRD12 ANKRD61 APBB3 ARX AWAT2 B3GAT3 BAG3 BHMT2 BSX C14orf180 C15orf62 C19orf67
C2CD4A CATSPERZ CCDC9B CD69 CD8B2 CD93 CDC25C CEACAM21 CHRNA4 CIMIP3 CLCA1 CLDN14 COPZ2 CXCL14 DDC DEFB107B DGAT1 DHX9 DIRAS1 DNAH12 DRC7 DUOXA1 EMILIN1 EMP1 EPHB3
ERCC4 EVI2A EXTL3 FAM131B FBP1 FCER1G FGD2 FHDC1 FLI1 FOXE3 GALR2 GBP4 GINS3 GK3 GLT1D1 GNAT2 GPR62 GPR87 H2AC17 H2BC1 HAO2 HAS1 HBG2 HGD HSPA1L
HSPA2 HTR3C ICAM2 IGFL2 IL17REL IL23R IL40 ITGAM ITK KANK1 KCNK2 KCNQ5 KCNV1 KCTD14 KCTD5 KIAA1217 KL KLHL6 LCN12 LETM2 LIME1 LITAFD LIX1 LMOD3 LMX1B
LOC107986837 LRRC24 LRRC46 LVRN LY6G6D LYZL4 MAP3K13 MAPK3 MB21D2 MED23 MEP1A MMP13 MMP19 MSX2 MYADM MYH1 MYL10 MYOM2 NHERF4 NPTX1 NUP210L NUTM2F NXF2B NXPE4 NXT2
OR10G3 OR51M1 OR56A4 OR6J1 OTOP2 PABPN1L PAPOLB PARD6B PCARE PCDHA2 PCDHGA11 PCDHGB2 PDK4 PGAM2 PI16 PITX3 PKHD1L1 POLR1G PRSS54 PRSS57 PTGIR RFC3 RIMBP2 RNF115 RNF223
RO60 RPL14 RSPO3 RTL5 SAA2 SAMD15 SASH1 SDSL SEPTIN12 SEPTIN6 SERINC4 SERPINA10 SIGLEC5 SIRPB2 SLC37A3 SLC39A5 SMCP SMOC1 SP7 SPAG6 SPDEF SPEM2 SPINK13 SRGN SRRM1
ST6GALNAC3 SUN3 SUN5 TAS2R1 TBXT TET1 TEX13B TEX29 TEX35 TMPRSS13 TMPRSS5 TNFSF15 TPH1 TPPP3 TPSD1 TRIM45 TRMT9B TVP23B UCP1 VAV1 VWA3B WDFY4 XAF1 YKT6 YWHAE
YY2 ZNF316 ZNF575
